Gene set: xylometazoline
Species: Homo sapiens
Database: Harmonizome dataset LINCS L1000 CMAP Chemical Perturbation Consensus Signatures
Set type: small molecule perturbation
Association: gene-small molecule associations by differential expression of gene following small molecule perturbation
Measurement: gene expression by L1000 assay

Increased expression (3):
- NFATC3 (nuclear factor of activated T cells 3)
- C1orf174 (chromosome 1 open reading frame 174)
- RRP8 (ribosomal RNA processing 8)

Decreased expression (2):
- HMG20B (high mobility group 20B)
- RBM34 (RNA binding motif protein 34)
